Organism: Homo sapiens
Source: Enrichr library LINCS L1000 Chem Pert
Set type: genes differentially expressed after treatment with a drug or compound
Resource: https://clue.io/

Up-regulated or higher (71):
LAX1, STAT5B, CD86, NOX1, IKBKE, NPEPL1, OXCT1, PSME2, EP300, TFDP1, NRF1, HOMER2, CASKIN2, SPDL1, PTPN21, APAF1, ALMS1, ANKRD12, BMP3, NPRL2, BAD, COL5A1, ARHGAP26, ANXA11, REEP4,
CACNG5, SCYL3, DAXX, LHX1, CHIC2, GAPDH, EDA2R, CFAP68, ASPN, PIGF, KIF15, CDKL5, RPA1, PWP1, EGFR, ADAMTS8, RPN1, GPATCH3, DARS1, GPR25, ATP5MJ, PKLR, FBXO9, RREB1, BOP1,
DPYSL4, KDM4B, SMARCA4, CD81, CAPRIN1, CACNA1I, ELMO1, HEG1, DEGS1, XK, CLN3, CCDC25, GNAI3, ITGA8, WNT7A, HROB, CBFA2T2, ACAD8, ASB1, JPT2, ANKRD27

Down-regulated or lower (23):
- ANGPT2 (angiopoietin 2)
- ARHGAP35 (Rho GTPase activating protein 35)
- ARL4C (ARF like GTPase 4C)
- ART3 (ADP-ribosyltransferase 3 (inactive))
- ATP2A3 (ATPase sarcoplasmic/endoplasmic reticulum Ca2+ transporting 3)
- ATXN7L1 (ataxin 7 like 1)
- C1orf56 (chromosome 1 open reading frame 56)
- C6orf62 (chromosome 6 open reading frame 62)
- CAMK2G (calcium/calmodulin dependent protein kinase II gamma)
- CASC3 (CASC3 exon junction complex subunit)
- CLINT1 (clathrin interactor 1)
- CNTFR (ciliary neurotrophic factor receptor)
- CPNE6 (copine 6)
- CPOX (coproporphyrinogen oxidase)
- CTNNA1 (catenin alpha 1)
- DOCK9 (dedicator of cytokinesis 9)
- FN1 (fibronectin 1)
- GABRA6 (gamma-aminobutyric acid type A receptor subunit alpha6)
- GABRP (gamma-aminobutyric acid type A receptor subunit pi)
- HAB1
- OGFRL1 (opioid growth factor receptor like 1)
- PROS1 (protein S)
- USP22 (ubiquitin specific peptidase 22)

Set: CPC006 VCAP 24H-cyt997-1.0
